Organism: Homo sapiens
Source: CM4AI KOLF21J CRISPRi Gene Perturbation Atlas, Harmonizome

Up-regulated genes (243):
ACSL5, ADAM21, ADGRG3, ALDH3A1, ALKAL1, ANGPTL3, AQP7, ARHGAP36, B4GALNT1, BCAP31, BFSP2, BHLHA9, BPHL, BTNL8, C10orf67, C17orf78, C2, CACNG3, CCER2, CCL17, CD300LF, CD8A, CDCP2, CFAP126, CFAP47,
CFB, CHIT1, CHRNB3, CIDEA, CLUL1, COMP, CYP7B1, DDR2, DDX53, DEFB124, DEFB134, DGAT2L6, DMGDH, DNAJC12, DPPA3, DRC5, DYRK3, EBF3, EBI3, EDAR, EFCAB13, ELF4, ENPP6, ERICH5, FAM120C,
FAM133B, FAM90A1, FAM90A12, FBLN7, FEV, FGF3, FGL2, FIBIN, FIMP1, FLACC1, FOXA3, FOXR1, GALNT15, GBP4, GCSAM, GOLGA6D, GOLGA8R, GPR62, GREM2, GRP, GSTT2, H3C3, HAVCR1, HBA2, HIF1A,
HNRNPH1, HPSE, HTR1B, IDO2, IER5, IFT81, IHH, IL13, IL16, IL2RG, IL31RA, IL5, ILF2, ITGBL1, KCNA1, KCNK7, KCNQ4, KLHL31, KLK14, KLRF1, LCN1, LCN15, LENEP, LIN28A, LITAFD,
LKAAEAR1, LPAR5, LRRC43, LST1, LYVE1, MB, MCCD1, MCM3, MFAP4, MGME1, MINDY1, MISO1, MMP14, MS4A13, MSRB2, MTOR, MTTP, MUC20, MXI1, MXRA5, MYADML2, MYLK, MYPN, MZB1, NAT2,
NCLN, NEFH, NETO2, NGB, NID1, NOTCH2NLR, NPC1L1, NPIPB9, NT5DC4, NXPE2, OCA2, OR2A7, OR2J3, OR52E5, OR56A5, OR6B1, OVCH1, OXER1, P2RX1, PATE2, PCDHA2, PCDHB12, PCDHGA3, PCDHGA4, PDZD9,
PECAM1, PGC, PIGO, PIGZ, PITX2, PIWIL3, PLGLB2, PM20D1, PNPO, POLR2J, PPP2R2C, PRR20G, PSMA8, PTH, PVALB, RAD50, RASL10A, RGS21, RGS8, RNF216, RRAD, RRH, S100A14, S100B, SCEL,
SCRN3, SDSL, SEPTIN8, SERPINB5, SGCA, SHISA3, SLC15A5, SLC22A13, SLC22A7, SLC25A5, SLC2A2, SLC35G5, SLC36A3, SLC38A12, SLC39A6, SLC6A17, SLCO1C1, SMIM47, SMPD1, SOWAHB, SPDL1, SRD5A2, SSR2, ST3GAL1, STYXL2,
TAAR1, TACR2, TAS1R2, TAS2R10, TBC1D10C, TBC1D28, TBX1, TBX10, TCERG1L, TERB2, TEX12, TGM6, TLR4, TMC2, TMED6, TMEM191B, TMEM225, TMEM238L, TMEM255A, TMEM258, TMIGD3, TPRX1, TPTE2, TRAF5, TRIP10,
TSPAN8, TTR, UBAP1, UBE2L3, UBE2T, UNK, UPB1, USP29, WDR64, WEE2, WNT9B, XPA, ZAR1, ZBED6, ZNF10, ZNF526, ZNF835, ZPBP

Silenced gene: SMC1B
